PTK2 knockdown 96h MCF7
Homo sapiens, Enrichr library L1000 Kinase and GPCR Perturbations

Set type: genes differentially expressed after knockdown, knockout, mutation or overexpression of the named gene
Resource: https://clue.io/

Up-regulated or higher (300):
HEYL, PDZD7, TRIM62, TAS2R9, PCDHA10, CMKLR2, PAFAH2, FOXO4, RBPJL, OR7C1, VPS50, TTLL3, DNAH17, TPT1P8, FETUB, KCNH1, AGRP, FGF21, HPS1, NAB2, RPL37, RELA, SMIM2, SERGEF, R3HCC1L,
TLX3, SLC22A8, SMAD6, ADAM30, LOC729164, GRN, ZIC4, PYGO1, SPIN2A, DRD4, SYT12, TAS2R16, PRKCH, DCLK2, PRKCG, RPL7, ALX4, CCDC134, ADRA1A, KCNJ9, CRYGC, CRYAA, ANKMY1, VIPR2, POFUT2,
NOVA2, MARCHF2, IDUA, LCOR, OR3A2, CNNM1, HRH3, DNAJC4, CA5B, LAMA1, BEST1, KCNK15, HEXA-AS1, LINC03124, TBX1, BCO1, PLEKHA6, TBX4, PRKACG, ADARB2, LOC92249, OTUD7B, SARDH, SSX5, CLCN7,
PSORS1C1, CFAP410, PIWIL2, MYF5, NR5A1, TCP10L3, LPAL2, DCAF13, RBM12B-AS1, CAPN11, ALDH1L1, PRR34, FIG4, PRDM11, GNAT1, MRPS18C, PLA2R1, IFNA2, ZNF335, RPL35A, IGH, PTCH2, EXTL1, ZNF292, HBP1,
C13ORF41, CTAGE11P, S1PR2, KLHL1, COQ8B, TXK, MYO7B, IGLV6-57, GHSR, FGF22, GOLGA8G, SPATA31C2, CABP2, NAG18, USP53, PDE3A, PPY2P, NR2C2, PCDH11Y, ZC3H7B, KLRG1, RLBP1, EMX1, ZNF549, SLC7A4,
RPL17, LAT2, VENTXP1, H3C3, ADM2, RAB40A, PKNOX1, KISS1, KCNJ4, RPS6, PAX3, TREH, AGTR2, KCNN3, HOXD9, RSF1, IZUMO4, GOLGA6A, SLC8B1, SP2, SLC52A1, FSCN2, OR3A1, KIR2DL4, KRTAP5-9,
RAI1, ST3GAL4, PARP3, NACA2, G6PC2, SLC19A4P, GON4L, SLC4A10, WDTC1, H4C7, GBX1, IDS, RGS9, EMSY, ZBP1, FLJ11292, KIR2DL3, SFRP5, THRA, ZNF224, OTOF, TECTA, TMEM63A, RPL10L, GAPDH,
KIR3DS1, ZFTRAF1, TTYH1, ZNF154, TPT1, LRIT1, SRPX2, MIP, KCNAB2, KIF17, TRIP11, PPP1R37, SLC38A7, PGK2, CPLX2, RNF2, SEC14L4, ANKRD1, RUNX1, H6PD, TPP1, MAU2, GCKR, RETREG2, GJA9,
ENTREP2, PPIAL4A, OR2J2, ZP2, EDA, SLC13A1, PAX4, MBOAT7, WRNIP1, CCNJL, TRGV5, MUSK, PVT1, REPS1, ARSD, LY6G6E, P2RX6, FNDC8, SPACA1, AKAP4, GLP2R, RPL34, PHF3, SQSTM1, GPR157,
TMEM238L, TNR, PDCD6, FLJ13224, FAM224A, LOC100508797, MAGEA8, WNT8B, OR2H2, WNT1, MGAT3, HTR1A, SIRT5, S1PR5, BRINP1, PRDM9, ZSWIM8, FBXO24, PTH1R, EFNB1, SHCBP1L, DGCR6L, PCDHGB5, HTR4, CRYBA4,
LOC441601, SLC34A1, NYX, NAGLU, LLPH, LOC644450, BARX1, MAGEB3, AGAP2, BRD7P3, PDCL, HTR1D, MIR622, LOC400084, HRH2, EPB41L5, ATRX, MAPK1IP1L, NPHS1, SSX7, NAA40, DKFZP547G183, NR2E3, CYP2A7P1, L3MBTL1,
CHST5, SPTLC3, IMPG1, TRBV10-2, INTS3, CDX4, TAOK2, MAML3, SLC4A5, GRIN1, CCT8L2, RSPH6A, NFKB2, RPS7, DDR1-DT, FGF8, CNGB1, OR2F1, ZNF614, UPK2, ACTL7B, FN3K, KREMEN2, C5AR2, ZSCAN31

Down-regulated or lower (300):
ACYP1, AGBL2, AGBL5, AGFG1, ALOXE3, ANAPC1, ANK1, ANKRD2, AP4S1, APBB2, ARHGAP11A, ARHGEF10L, ARK2N, ATAD5, ATP1A3, ATXN7L1, AUNIP, AURKA, BCL7C, BIRC5, BLTP3B, BLVRA, BMP3, BRCA1, BUB1,
C14orf93, C2orf72, CACNA1G, CACTIN, CAMSAP1, CBX5, CCDC28B, CCDC87, CCHCR1, CCNA2, CCNF, CCNK, CDC25A, CDC25C, CDCA3, CDCA8, CDK1, CDK13, CDT1, CELSR1, CENPA, CENPN, CENPT, CEP250, CFL1,
CHAF1A, CHAF1B, CHRNA5, CINP, CLASP1, CNDP2, CNR2, CNTNAP2, COMMD4, COPS2, COPS7B, COX10, CSNK1G2, CTLA4, CTNNA1, CWF19L1, DAZAP1, DCAF15, DCTN5, DDX23, DHX57, DLK2, DONSON, DR1, DUS2,
DUSP7, DUT, E2F1, EEF1A1, EEF2KMT, EIF4G2, EMC1, EML4, ESPL1, EXOC6B, EXOSC2, EXOSC7, EXOSC9, EYA3, FANCA, FANCG, FARS2, FASTKD4, FEN1, FEV, FGF23, FLOT1, FN3KRP, FOXM1, FTSJ1,
GEMIN2, GEMIN4, GINS2, GINS3, GLYR1, GNA11, GP6, GPR45, GTSE1, GUCA1B, H2BC11, H4C6, HAUS5, HERC3, HIPK3, HIRIP3, HJURP, HLA-DRB6, HMG20B, HMMR, HNRNPA2B1, HNRNPR, HOXC5, HSD17B3, ICMT,
IDH3B, IL3, ILF3, ILK, ILKAP, ITGAE, ITGB5, KAT8, KDM8, KIAA0509, KIF15, KIFC1, KPNA1, LBR, LMNB2, LOC100287483, MAP7D3, MATCAP2, MBD3, MBTPS2, MCM10, MCM5, MED24, MED31, METTL2B,
METTL5, MIR600HG, MKS1, MLX, MON2, MPHOSPH6, MRPL2, MRPL20, MRPS7, MTMR3, MTSS2, MXD3, MYCNOS, NCAPH, NCAPH2, NCKIPSD, NCS1, NDC1, NDST1, NDUFB6, NECTIN1, NEK2, NETO2, NF2, NIF3L1,
NIPSNAP1, NOL10, NUP160, NUP188, NUP205, NUP54, NUP85, OGG1, OIP5, OR2B6, OTUD4, OTULINL, PAFAH1B1, PCLAF, PCSK6, PDIA4, PDS5A, PEX1, PGRMC1, PHEX, PHLPP2, PHTF2, PIGL, PIGO, PIK3CB,
PIK3R4, PIMREG, PKMYT1, PLK4, POLA2, POLD1, POLRMT, PPIA, PRC1, PRIM1, PRKCA, PTMS, PTPN9, PTTG1, PTTG3P, RAB11FIP3, RAD51, RAD51B, RAF1, RANBP1, RANBP3, RBBP9, RCOR1, RECQL4, RECQL5,
REEP2, RHOT1, RNGTT, RPA1, RPAP1, RPL32, RPL41, RPLP0, RPS15, RPS18, RTEL1, RYK, SCAPER, SCARA3, SCRN3, SEMA4F, SENP3, SGTA, SIGMAR1, SIRT4, SIRT6, SKA1, SLC11A2, SLC38A12, SLC39A9,
SLCO5A1, SMARCD1, SMYD5, SNRNP40, SPAG4, SPDL1, STAG1, STRADA, SUMO4, SUV39H1, SYDE1, TACC3, TADA2A, TAF4, TAF5, TAFAZZIN, TAS2R13, TBC1D1, TBC1D8, TCF3, TCOF1, TCP11L1, TEAD4, THOC5, THOP1,
TIMELESS, TIPIN, TMCO1, TMPO, TOP3A, TPM1, TPX2, TRIM3, TROAP, TTC21B, TUBA4B, TWF1, TXNRD2, TYRO3, UBE3A, ULBP1, UTP20, VPS54, WDR76, XAB2, XRCC3, ZMAT4, ZNF282, ZNF286A, ZNF74
